Organism: Homo sapiens
Source: Harmonizome dataset CMAP Signatures of Differentially Expressed Genes for Small Molecules
Set type: small molecule perturbation
Association: gene-small molecule associations by differential expression of gene following small molecule perturbation
Measurement: gene expression by microarray

Increased expression (99):
AFF2, ALDH4A1, APOC1, AR, ARHGAP44, ARTN, ATP5F1C, BICD1, BTG2, CD83, CDK12, CLCA1, CPLANE2, CRYBG2, CYP26A1, CYP3A5, DCT, DDX17, DLGAP4, DPF2, DST, EBF2, EFNB3, F2RL1, FGF13,
FGFR4, FGL1, FLJ21369, GABBR2, GIPR, GNA14, HFE, HGSNAT, HLCS, HS6ST1, ICOSLG, IFNA14, IL6R, INHBC, KCTD2, KRT8, LEPROT, LYRM9, MAPK10, MARK4, MASP2, MAST3, MBOAT7, MEF2D, MIA2,
MID1, MIIP, MXD4, MYL5, NAAA, NF2, NFKBIB, NOX1, NREP, NRSN2, NUDT18, OASL, PALM, PAX5, PCDHA6, PCDHA9, PDK3, PLCH1, PLTP, PODNL1, PRKAR2A, PTP4A3, PTPRCAP, PXDC1, RECQL5,
RPH3A, RREB1, SCARA3, SLAMF7, SLC16A3, SLC18A1, SLC1A7, SPRR1A, SUGP1, TIMM17A, TM4SF5, TNFRSF13B, TP53I11, TTC38, TTC9, USP2, VPS13D, WIPI2, ZBTB48, ZBTB7A, ZC3H7B, ZFX, ZNF747, ZSCAN32

Decreased expression (98):
TMPRSS3, GPRASP3, GLCE, LHX1, TSPYL2, USB1, SLC25A23, ACTN4, LRFN3, VPS39, NEAT1, FUT1, SIDT1, FAAP24, C1orf35, LMNB2, GNAZ, FANCC, PROCR, HTRA1, ZNF701, DOCK1, PRICKLE3, RFTN1, PACSIN3,
RPUSD2, DIP2A, LAMB2, LOC642236, PTCD2, DDX31, PRSS22, CWC25, BPGM, EVPL, H4C6, IP6K2, PCDHB3, H2BC9, SCMH1, TMEM254, LZTFL1, LGALS3BP, CORO2A, HP1BP3, HOXA5, CRYL1, RECQL4, ULBP2, FKBP5,
TTC17, ZNF768, ATP7B, CCZ1B, PPP4R3B, SIGIRR, KRT13, PEX26, FUZ, GAB2, UBXN6, ORAI3, TMA16, DIXDC1, ZKSCAN3, PPIP5K1, EAF2, JRKL, BAGE, TEDC2, MCOLN3, CDK3, CYP20A1, CARS2, ZNF586,
TRABD, UFSP2, STAG3L1, THRAP3, ZNF32, MB, TMPRSS4, ADGRE5, IRF7, CEBPA, ADCY6, NLRX1, GPR27, ATAD5, PTTG3P, GALT, NBEAL2, HDAC11, LMCD1, METTL25B, CDC42EP1, KLHL36, NT5DC3

Gene set: tetracaine-7473
